# AC-72-HZ80_0.01uM

Organism: Homo sapiens
Source: Harmonizome dataset NIBR DRUG-seq U2OS MoA Box Gene Expression Profiles
Set type: drug perturbation
Association: gene-drug perturbation associations by differential expression of gene following drug perturbation
Measurement: gene expression by RNA-seq

Dose=0.01uM, N-[5-(6-chloro-3-cyano-1-methyl-1H-indol-2-yl)-pyridin-3-ylmethyl]-ethanesulfonamide, Cytochrome P450 11B2 (Aldosterone Synthase) Inhibitors targeting CYP11B2 (Novartis, 58215635)

Increased expression (2):
SEMA4A PACRG

Link: https://pubchem.ncbi.nlm.nih.gov/compound/58215635
